Organism: Homo sapiens
Source: BioGRID ORCS
Library: GECKO v2 (CRISPRn, knockout, Cas9)
Format: Pool, positive selection
Genes scored: 20062
Analysis: MaGeCK
Hit criterion: Score.3 (FDR) < 0.05
Study: Labeau A (2020), PMID 31915280

Hits (17):
- SLC35B2 (solute carrier family 35 member B2): MaGeCK Score 8.78e-16
- PAPSS1 (3'-phosphoadenosine 5'-phosphosulfate synthase 1): MaGeCK Score 2.31e-15
- STT3B (STT3 oligosaccharyltransferase complex catalytic subunit B): MaGeCK Score 1.45e-12
- B4GALT7 (beta-1,4-galactosyltransferase 7): MaGeCK Score 9.17e-12
- EXT2 (exostosin glycosyltransferase 2): MaGeCK Score 9.86e-11
- STT3A (STT3 oligosaccharyltransferase complex catalytic subunit A): MaGeCK Score 8.44e-10
- B3GAT3 (beta-1,3-glucuronyltransferase 3): MaGeCK Score 8.63e-10
- DPM3 (dolichyl-phosphate mannosyltransferase subunit 3, regulatory): MaGeCK Score 2.02e-09
- EXTL3 (exostosin like glycosyltransferase 3): MaGeCK Score 4.43e-08
- SSR3 (signal sequence receptor subunit 3): MaGeCK Score 1.83e-07
- EMC6 (ER membrane protein complex subunit 6): MaGeCK Score 2.92e-07
- DPM1 (dolichyl-phosphate mannosyltransferase subunit 1, catalytic): MaGeCK Score 3.11e-07
- ARID1A (AT-rich interaction domain 1A): MaGeCK Score 6.65e-07
- B3GALT6 (beta-1,3-galactosyltransferase 6): MaGeCK Score 1.28e-06
- SEC61A1 (SEC61 translocon subunit alpha 1): MaGeCK Score 5.53e-06
- RPN2 (ribophorin II): MaGeCK Score 9.9e-06
- CYP8B1 (cytochrome P450 family 8 subfamily B member 1): MaGeCK Score 1.16e-05

Screen: Increased resistance to virus in HAP-1, Virus: Dengue virus 2 Jamaica/1409/1983 5 MOI
Phenotypic readout: cell proliferation
Cells: HAP-1 (Chronic Myelogenous Leukemia Cell Line)
Setup: Virus Exposure, 2 Weeks, Virus: Dengue virus 2 Jamaica/1409/1983 5 MOI
Phenotype: response to virus
